Voxtalisib
Homo sapiens, Enrichr library LINCS L1000 Chem Pert Consensus Sigs

Set type: genes differentially expressed after treatment with a drug or compound
Resource: https://maayanlab.cloud/sigcom-lincs/#/Download

Up-regulated or higher (245):
LETMD1, VAT1, IRS1, C5AR1, SLC1A1, CLC, CIRBP, HMGA1, BEX3, DPYSL2, IARS2, PCGF2, IRS2, IMPDH2, ADGRG2, GREM1, CAMK2N1, TMEM176B, CHI3L1, TFPI2, EGR3, ANXA1, TPP1, AMPD3, PIGP,
IVNS1ABP, TFF1, MAP2K5, RGS5, MTMR11, FN1, NPAS2, MPDZ, DALRD3, PAN2, CXCL5, AMIGO2, PGAP2, OPHN1, SELENBP1, ACADVL, CAMLG, SLCO4A1, TSC22D1, CDK5RAP3, PDGFD, CEP57, TUBA1A, HSD17B11, LTA4H,
BEX1, SIK1, SSPN, PLGRKT, RAB13, MET, RASA1, CBX5, PSIP1, KRT8, MDK, FAR2, CYBA, DUSP5, HBP1, P4HTM, PPFIBP2, TBC1D8, MLPH, SPRY1, SLC67A1, PLEKHA5, IFITM2, CYP4F3, IFITM1,
CST1, TMSB15A, PDK4, TSPAN4, MUC5B, GALC, MTHFD1, CD40, MYOF, NBEA, HNRNPA1, TPBG, PLPP2, NPIPB3, ERAP1, GUSB, SEMA5A, ATP9A, SPRY2, ORAI3, TRIB2, C2CD5, CTSA, TGIF1, GPR137B,
HES1, WWOX, MYC, MUC5AC, HMGA2, R3HDM2, ACAA2, UBE2C, CITED2, GALNT6, CDC42BPA, DHRS3, TFAP2C, CD81, TM4SF1, ADGRG6, SASH1, HAUS4, LY75, WEE1, LASP1, ADIRF, RNH1, NT5E, CLEC11A,
COL1A2, AHR, CUTA, ERGIC3, LXN, LGALS3BP, CYP26B1, CA2, SORL1, CRABP1, DNAJC12, FCGRT, MMD, CDK19, PLAT, TMX4, CCNG2, MGLL, PTCH1, BHLHE41, CEACAM5, TFF3, PROM1, ITGB5, EPS8,
IFITM3, RND3, OXTR, IL1R1, NET1, PNMA2, TRIM2, EIF4B, SOX9, CD55, CXADR, KCNJ2, BICRAL, IGF2BP2, APOLD1, PRTN3, TPCN1, DDX17, PNRC1, POSTN, ABCC3, KRT19, ITGA3, TNS3, TNKS,
IGBP1, PHLDA1, PGLS, WDTC1, RNF44, GPSM3, MACF1, NETO2, TOMM20, LY6E, TSPO, DUSP4, PLAAT3, TOP2A, DUSP6, PLSCR4, LGALS4, SLC25A6, POLD4, DOCK1, CCL4, PRKACB, ATP5MC2, TCN1, ASAH1,
SLC38A2, NINL, EIF3F, PCNA, ZSCAN18, SEC14L1, FOXJ3, SEZ6L2, LDOC1, ARNT2, AREG, GRN, EIF2S3, ARMCX2, NAV2, IGFBP4, ZFAND5, FCGBP, PBX1, CXCL12, KLHDC2, THBS2, ALDH5A1, ANXA4, SLC12A2,
MNT, PDCD4, PLIN2, CXCL14, PCMTD2, SERPINB1, LMBRD1, SLC35E2B, COLEC12, PBLD, SUPV3L1, MAFF, NOP53, SPRY4, SALL2, COL6A1, LONP2, CEACAM6, CREBL2, TP53

Down-regulated or lower (245):
AMD1, MSMO1, MRPL35, IL32, DDIT4, HSPB8, STXBP6, HGD, FADS2, ARG2, CASP10, SCRG1, SAR1B, HMOX1, MOB4, ITGAE, TDG, CLPB, RELB, PCP4, SNRPA1, VTCN1, SLC6A8, TPM4, NUPR1,
SCD, GDE1, UBE2S, AACS, NMB, SUCLA2, MLXIP, YAP1, MAPK1, NOTCH2, LGALS2, NPY, ORM1, MTMR2, PGAM1, S100A9, KLK3, GRB2, NSDHL, SLC2A1, EXOSC4, SSR1, MAGEA3, CKB, CIAO3,
DEF8, IDH1, C7, CCND2, ME1, KLK2, IDI1, CALB1, CETN2, DBF4, CDC42EP3, S100A8, GTF2A2, HSP90AA1, NEFH, BAD, CYP1B1, KRT17, NAA15, GPR87, SPATS2L, SAC3D1, LRRC59, PSME4, SLC31A1,
FADS3, COL4A2, CHPT1, PCDH9, EIF3J, TUBG1, NKX3-1, TPSAB1, CDK8, UCHL3, PSMD12, VSNL1, CYP51A1, LMO4, PSMD2, HSPA14, PSMD8, SLC2A6, RBP4, S100A2, FGFR3, CCDC86, GNAI1, CORO1C, MAGEA6,
PSMA4, TIMM17A, ATP5MC3, ELL2, DHRS2, LSS, PEA15, TIGAR, SCYL2, PLOD2, IDE, PITRM1, HIGD1A, ISG15, RHOB, PHLDA2, AKR1C1, PDXK, AKR1C2, ADA, PIK3R3, POLR3B, CX3CR1, BNIP3, ACACA,
TPSB2, ZNF274, NOTCH1, GLRX2, CXCL13, MSMB, APOB, HACD1, DNM1L, ACSL1, YME1L1, KRT6A, DSE, MRPL42, PAGE4, RAP1GDS1, SDHAF3, MICALL1, SMTN, UBE2M, NXN, GNA11, HAT1, NFATC3, GCLM,
PLA2G2A, SDC2, C2CD2, MAL, PNP, CDS1, DUSP14, ALDOC, AURKA, SNRNP25, NPR3, RIT1, TCF21, PREPL, UQCRFS1, SORD, MYCBP, PGC, SH3TC1, RAB5IF, MRPL49, MLLT11, DHCR7, RRS1, CCL20,
NDUFS8, BAG2, SNAI2, FAM162A, CNN3, HSPA4L, POP7, NSMF, GLIPR1, HMGCS1, SERPINA3, RAB6A, LSM1, SLC33A1, AGT, ODC1, SEC23A, PSAT1, NDUFS1, NDRG1, PCOLCE2, SC5D, AP1B1, INSIG1, ACSL3,
CSTA, EIF4G1, CUX1, TENM3, CTSZ, SCO2, FXYD6, RAD51C, RASL12, FERMT2, SLC15A2, IDH3A, YWHAH, ITPR1, ASNS, ACAT2, GOT1, PEX3, KRT5, APOA1, RDH11, MRPL13, CXCL10, NAT1, SERPINF1,
CEBPG, PRKCZ, FKBP14, MRPS7, CAVIN1, SFN, LCP1, UFD1, FDPS, PFKP, ENC1, CCNB1, SQLE, KRT14, GYG1, NACC2, TUBB2A, DHCR24, POP4, IFT57
